# CPC004 HCC515 24H-indirubin-3?-monoxime-10.0

Organism: Homo sapiens
Source: Enrichr library LINCS L1000 Chem Pert
Set type: genes differentially expressed after treatment with a drug or compound
Resource: https://clue.io/

Up-regulated or higher (98):
- AASS (aminoadipate-semialdehyde synthase)
- ABCA6 (ATP binding cassette subfamily A member 6)
- ABHD4 (abhydrolase domain containing 4, N-acyl phospholipase B)
- ACTL7A (actin like 7A)
- ADAM10 (ADAM metallopeptidase domain 10)
- ADCY2 (adenylate cyclase 2)
- AKR1B1 (aldo-keto reductase family 1 member B)
- AMDHD2 (amidohydrolase domain containing 2)
- ANP32A (acidic nuclear phosphoprotein 32 family member A)
- AP1S1 (adaptor related protein complex 1 subunit sigma 1)
- APBB2 (amyloid beta precursor protein binding family B member 2)
- ARHGAP28 (Rho GTPase activating protein 28)
- ARSD (arylsulfatase D)
- ASRGL1 (asparaginase and isoaspartyl peptidase 1)
- ATXN1 (ataxin 1)
- BCR (BCR activator of RhoGEF and GTPase)
- C10orf95 (chromosome 10 open reading frame 95)
- C2CD5 (C2 calcium dependent domain containing 5)
- CCDC22 (CCC complex scaffolding subunit CCDC22)
- CCDC30 (coiled-coil domain containing 30)
- CCKAR (cholecystokinin A receptor)
- CCL25 (C-C motif chemokine ligand 25)
- CD40 (CD40 molecule)
- CDH3 (cadherin 3)
- CDHR1 (cadherin related family member 1)
- CEP76 (centrosomal protein 76)
- CEP97 (centrosomal protein 97)
- CNTN1 (contactin 1)
- COL8A2 (collagen type VIII alpha 2 chain)
- CORIN (corin, serine peptidase)
- CPD (carboxypeptidase D)
- CRBN (cereblon)
- CREB1 (cAMP responsive element binding protein 1)
- CRTAP (cartilage associated protein)
- CYP2J2 (cytochrome P450 family 2 subfamily J member 2)
- CYP2W1 (cytochrome P450 family 2 subfamily W member 1)
- DCSTAMP (dendrocyte expressed seven transmembrane protein)
- DDB1 (damage specific DNA binding protein 1)
- DICER1 (dicer 1, ribonuclease III)
- DYNC2LI1 (dynein cytoplasmic 2 light intermediate chain 1)
- EDA2R (ectodysplasin A2 receptor)
- EPN2 (epsin 2)
- ERLIN1 (ER lipid raft associated 1)
- FAM149B1 (family with sequence similarity 149 member B1)
- FRMPD1 (FERM and PDZ domain containing 1)
- GDI2 (GDP dissociation inhibitor 2)
- HFE (homeostatic iron regulator)
- HIC2 (HIC ZBTB transcriptional repressor 2)
- HNRNPAB (heterogeneous nuclear ribonucleoprotein A/B)
- IGKC (immunoglobulin kappa constant)
- IL12A (interleukin 12A)
- IPO7 (importin 7)
- ITGA5 (integrin subunit alpha 5)
- ITGA6 (integrin subunit alpha 6)
- JUN (Jun proto-oncogene, AP-1 transcription factor subunit)
- KAT2B (lysine acetyltransferase 2B)
- KATNA1 (katanin catalytic subunit A1)
- KLRC3 (killer cell lectin like receptor C3)
- MAIP1 (matrix AAA peptidase interacting protein 1)
- MAPKAPK5-AS1 (MAPKAPK5 antisense RNA 1)
- MBNL1 (muscleblind like splicing regulator 1)
- MYCBP2 (MYC binding protein 2)
- NOX1 (NADPH oxidase 1)
- NPAS2 (neuronal PAS domain protein 2)
- NPR1 (natriuretic peptide receptor 1)
- NRP2 (neuropilin 2)
- NUBP2 (NUBP iron-sulfur cluster assembly factor 2, cytosolic)
- OGFRL1 (opioid growth factor receptor like 1)
- ORC1 (origin recognition complex subunit 1)
- OSER1 (oxidative stress responsive serine rich 1)
- PLCE1 (phospholipase C epsilon 1)
- PLXDC1 (plexin domain containing 1)
- PLXNA1 (plexin A1)
- PPP2R5D (protein phosphatase 2 regulatory subunit B'delta)
- PROS1 (protein S)
- PRPF18 (pre-mRNA processing factor 18)
- RBM15B (RNA binding motif protein 15B)
- RFPL2 (ret finger protein like 2)
- RFX1 (regulatory factor X1)
- RNASEH2A (ribonuclease H2 subunit A)
- RPL18 (ribosomal protein L18)
- RPL31 (ribosomal protein L31)
- RRP8 (ribosomal RNA processing 8)
- SCRN1 (secernin 1)
- SH3BP5 (SH3 domain binding protein 5)
- SLC22A1 (solute carrier family 22 member 1)
- SNCA (synuclein alpha)
- STXBP2 (syntaxin binding protein 2)
- TAF6 (TATA-box binding protein associated factor 6)
- TALDO1 (transaldolase 1)
- TANC2 (tetratricopeptide repeat, ankyrin repeat and coiled-coil containing 2)
- TBC1D1 (TBC1 domain family member 1)
- THAP11 (THAP domain containing 11)
- TNFRSF11B (TNF receptor superfamily member 11b)
- VCAN (versican)
- WFDC8 (WAP four-disulfide core domain 8)
- ZWILCH (zwilch kinetochore protein)
- ZWINT (ZW10 interacting kinetochore protein)

Down-regulated or lower (52):
ACO2, ACSL5, ADAMTS7, AGK, ANKRD36BP2, ANO3, APOA1, APRT, ARRB2, ATP2C1, ATP5MJ, AURKA, BABAM2, BIRC2, CALCRL, CALM1, CALU, CAPN6, CAPN9, CBLB, COMT, CPNE6, DNAH6, EFCAB11, EIF1AX,
EMX1, EPAS1, FAM163A, GCG, GPR161, GPRASP3, GRWD1, HAT1, LAMA3, NFX1, PIK3R3, PLPBP, POP4, RASGRF1, RETREG2, SNHG20, SPAG7, TOR1A, YKT6, ZNF79, ZNF862, ZNHIT2, ZNHIT6, ZSCAN12, ZSCAN16,
ZYX, ZZEF1
